Capsazepine
Homo sapiens, Enrichr library Proteomics Drug Atlas 2023

Set type: proteins whose abundance changes after treatment with a compound
Resource: https://www.nature.com/articles/s41587-022-01539-0

Up-regulated or higher (145):
ABCA3, ABCB6, ABHD2, ABHD3, ABHD4, AEN, AKIRIN2, ALG5, ANK2, ANTXR2, APBB1, ARHGEF40, ATF6B, B3GNT3, BAHCC1, BCORL1, BLOC1S3, CARD8, CBY1, CCN3, CCND3, CCNE2, CCPG1, CLN3, CNTLN,
COL12A1, COL18A1, COQ4, CREB3L2, CROCC2, CYB5B, CYP4F11, DBNL, DCBLD1, DEGS1, DESI2, DNAJC1, DNAJC3, E2F8, ENKD1, ESAM, FAM117B, FANCM, FAT1, FGB, FGFBP1, FHIT, GCH1, GCLM, GNAZ,
GRK5, HAL, HAS3, HBA1, HEXIM2, HHEX, HMGCS1, HMOX1, HSPA8, IER5L, IGFN1, IQCE, IREB2, JAG1, KCNAB2, KIAA1217, KLHL23, KMT2B, KMT2C, LINGO1, LRP10, LRP4, LRRFIP1, MCL1, MCM9,
MGLL, MRAS, NECAB3, NPHP3, NR1D2, NRP1, PAFAH1B2, PALM3, PCDH1, PCSK9, PEMT, PHF1, PIP, PITX1, PKHD1, PLAUR, PXDN, QTMAN, RAET1G, RASSF8, RBMS1, RCAN3, RCOR1, REEP1, RND3,
RNF145, SARAF, SEC11C, SEC24D, SERPINH1, SGCB, SH2D5, SLC16A10, SLC2A4RG, SLC31A1, SMC1B, SMTN, SP140, SPTA1, SQLE, SQSTM1, SRPRB, ST3GAL4, ST6GALNAC4, SYN2, TAPT1, TENT5A, TEP1, TM7SF2, TMEM40,
TMEM41B, TMEM64, TNFSF9, TNKS2, TOR1AIP2, TRIM29, TSPYL2, TTC17, UBE2J1, UBXN8, USP33, WHAMM, ZBED8L, ZBTB17, ZC4H2, ZNF107, ZNF263, ZNF280B, ZNF282, ZNF408

Down-regulated or lower (144):
- JPT1 (Jupiter microtubule associated homolog 1)
- TRAK1 (trafficking kinesin protein 1)
- DES (desmin)
- ONECUT2 (one cut homeobox 2)
- TTC38 (tetratricopeptide repeat domain 38)
- POLR2J (RNA polymerase II subunit J)
- COX5A (cytochrome c oxidase subunit 5A)
- ARSK (arylsulfatase family member K)
- S100A10 (S100 calcium binding protein A10)
- TNNC2 (troponin C2, fast skeletal type)
- ATXN7L3B (ataxin 7 like 3B)
- FBXO41 (F-box protein 41)
- ZNF2 (zinc finger protein 2)
- PPCDC (phosphopantothenoylcysteine decarboxylase)
- TCOF1 (treacle ribosome biogenesis factor 1)
- IFIT1 (interferon induced protein with tetratricopeptide repeats 1)
- STIM2 (stromal interaction molecule 2)
- EIF4EBP2 (eukaryotic translation initiation factor 4E binding protein 2)
- METTL17 (methyltransferase like 17)
- TYW1 (tRNA-yW synthesizing protein 1 homolog)
- CCDC28A (coiled-coil domain containing 28A)
- COMMD3 (COMM domain containing 3)
- GSTA1 (glutathione S-transferase alpha 1)
- MYO18B (myosin XVIIIB)
- ADIRF (adipogenesis regulatory factor)
- ENY2 (ENY2 transcription and export complex 2 subunit)
- ANKRD13A (ankyrin repeat domain 13A)
- PLIN2 (perilipin 2)
- H6PD (hexose-6-phosphate dehydrogenase/glucose 1-dehydrogenase)
- ADAMTS14 (ADAM metallopeptidase with thrombospondin type 1 motif 14)
- SLC25A26 (solute carrier family 25 member 26)
- CDC37 (cell division cycle 37, HSP90 cochaperone)
- GON7 (GON7 subunit of KEOPS complex)
- TMEM260 (transmembrane protein 260)
- TRIB3 (tribbles pseudokinase 3)
- WDR25 (WD repeat domain 25)
- DPH1 (diphthamide biosynthesis 1)
- CISD1 (CDGSH iron sulfur domain 1)
- S100A14 (S100 calcium binding protein A14)
- NTHL1 (nth like DNA glycosylase 1)
- SORT1 (sortilin 1)
- ZNF526 (zinc finger protein 526)
- PEX19 (peroxisomal biogenesis factor 19)
- ZNF121 (zinc finger protein 121)
- COX6B1 (cytochrome c oxidase subunit 6B1)
- EEPD1 (endonuclease/exonuclease/phosphatase family domain containing 1)
- PEX7 (peroxisomal biogenesis factor 7)
- DDX11 (DEAD/H-box helicase 11)
- ZNF587 (zinc finger protein 587)
- CST6 (cystatin E/M)
- SIDT2 (SID1 transmembrane family member 2)
- TXNL4B (thioredoxin like 4B)
- MRPL50 (mitochondrial ribosomal protein L50)
- FTH1 (ferritin heavy chain 1)
- CEMIP (cell migration inducing hyaluronidase 1)
- CIAO3 (cytosolic iron-sulfur assembly component 3)
- POMT1 (protein O-mannosyltransferase 1)
- SELENOK (selenoprotein K)
- SUN1 (Sad1 and UNC84 domain containing 1)
- ZBED6 (zinc finger BED-type containing 6)
- C2CD2 (C2 calcium dependent domain containing 2)
- H3C1 (H3 clustered histone 1)
- RABEP2 (rabaptin, RAB GTPase binding effector protein 2)
- SDHAF3 (succinate dehydrogenase complex assembly factor 3)
- COA4 (cytochrome c oxidase assembly factor 4 homolog)
- BLOC1S5 (biogenesis of lysosomal organelles complex 1 subunit 5)
- GALNT18 (polypeptide N-acetylgalactosaminyltransferase 18)
- ALG3 (ALG3 alpha-1,3- mannosyltransferase)
- POLE4 (DNA polymerase epsilon 4, accessory subunit)
- USP19 (ubiquitin specific peptidase 19)
- PLPP6 (phospholipid phosphatase 6)
- XRCC5 (X-ray repair cross complementing 5)
- MUTYH (mutY DNA glycosylase)
- PPAT (phosphoribosyl pyrophosphate amidotransferase)
- NFYB (nuclear transcription factor Y subunit beta)
- PRAF2 (PRA1 domain family member 2)
- CD82 (CD82 molecule)
- TMSB10 (thymosin beta 10)
- HERC3 (HECT and RLD domain containing E3 ubiquitin protein ligase 3)
- FAR1 (fatty acyl-CoA reductase 1)
- TIMM10B (translocase of inner mitochondrial membrane 10B)
- PAH (phenylalanine hydroxylase)
- PAQR4 (progestin and adipoQ receptor family member 4)
- SELENOW (selenoprotein W)
- EPM2AIP1 (EPM2A interacting protein 1)
- PKMYT1 (protein kinase, membrane associated tyrosine/threonine 1)
- TRIAP1 (TP53 regulated inhibitor of apoptosis 1)
- TRIM9 (tripartite motif containing 9)
- ONECUT3 (one cut homeobox 3)
- ZNF77 (zinc finger protein 77)
- COMMD8 (COMM domain containing 8)
- TIMM8B (translocase of inner mitochondrial membrane 8 homolog B)
- POLR2L (RNA polymerase II, I and III subunit L)
- UQCRH (ubiquinol-cytochrome c reductase hinge protein)
- HIPK3 (homeodomain interacting protein kinase 3)
- CDKN1A (cyclin dependent kinase inhibitor 1A)
- HMGN4 (high mobility group nucleosomal binding domain 4)
- FKTN (fukutin)
- DXO (decapping exoribonuclease)
- MCM3AP (minichromosome maintenance complex component 3 associated protein)
- ZNF623 (zinc finger protein 623)
- NGFR (nerve growth factor receptor)
- XTBD1 (XRN2 binding domain containing 1)
- SENP1 (SUMO specific peptidase 1)
- SYNPO (synaptopodin)
- INPP5K (inositol polyphosphate-5-phosphatase K)
- SLC35A4 (solute carrier family 35 member A4)
- TXNDC16 (thioredoxin domain containing 16)
- HSPBAP1 (HSPB1 associated protein 1)
- PIGX (phosphatidylinositol glycan anchor biosynthesis class X)
- COA5 (cytochrome c oxidase assembly factor 5)
- TSPYL4 (TSPY like 4)
- GPX4 (glutathione peroxidase 4)
- ISCA2 (iron-sulfur cluster assembly 2)
- ABHD15 (abhydrolase domain containing 15)
- FRMD5 (FERM domain containing 5)
- NIPA1 (NIPA magnesium transporter 1)
- CISD2 (CDGSH iron sulfur domain 2)
- TLE5 (TLE family member 5, transcriptional modulator)
- BOK (BCL2 family apoptosis regulator BOK)
- MSANTD3 (Myb/SANT DNA binding domain containing 3)
- BCAM (basal cell adhesion molecule (Lutheran blood group))
- TM7SF3 (transmembrane 7 superfamily member 3)
- ZDHHC23 (zDHHC palmitoyltransferase 23)
- DNAL4 (dynein axonemal light chain 4)
- DPYSL4 (dihydropyrimidinase like 4)
- SOX12 (SRY-box transcription factor 12)
- DOCK11 (dedicator of cytokinesis 11)
- SELENOH (selenoprotein H)
- ELP3 (elongator acetyltransferase complex subunit 3)
- RANBP6 (RAN binding protein 6)
- TOR4A (torsin family 4 member A)
- NKAP (NFKB activating protein)
- JRK (Jrk helix-turn-helix protein)
- RYK (receptor like tyrosine kinase)
- SLC26A2 (solute carrier family 26 member 2)
- PRR11 (proline rich 11)
- SDHB (succinate dehydrogenase complex iron sulfur subunit B)
- BORCS5 (BLOC-1 related complex subunit 5)
- RGN (regucalcin)
- GPX1 (glutathione peroxidase 1)
- OPHN1 (oligophrenin 1)
- RCE1 (Ras converting CAAX endopeptidase 1)
- EGR1 (early growth response 1)
